Organism: Homo sapiens
Source: Enrichr library L1000 Kinase and GPCR Perturbations
Set type: genes differentially expressed after knockdown, knockout, mutation or overexpression of the named gene
Resource: https://clue.io/

Up-regulated or higher (300):
AATF ABHD18 ABHD6 ACSM5 ACTA2 ADARB2 ADGB ADGRE5 ADH1A ADK ADORA1 AFDN-DT AGBL3 AKAP11 ALMS1 AMZ2 ANKLE2 ANKRD1 APBA1 APCS APOC4 APPL1 ARMCX3 ARMCX6 ASH2L
ASMT ATXN2 BAAT BAIAP2 BAIAP3 BLK BPGM C12orf43 C14orf93 C1orf174 C5AR2 CALM2 CAMTA2 CARS2 CASP6 CEBPA CENPQ CEP192 CEP72 CHAF1B CHI3L1 CHPF2 CITED1 CNOT9 CNR1
COLEC10 CPOX CREB3L1 CRTAM CRYBA4 CTPS1 CWC25 CYP11A1 CYP11B2 CYP19A1 CYP2B6 CYP2C8 CYP46A1 CYP4F2 DDIT4 DESI1 DHODH DHX58 DIO3 DMC1 DNAAF8 DNAJC8 DPH5 DPY19L1P1 DR1
DRC3 DUSP7 DYSF E2F8 EGLN3 EIF1B EML3 EPS8L2 ERCC8 EXTL1 EZH1 FARS2 FASLG FASTKD4 FBXO22 FCAR FETUB FPGT FUT8 GARRE1 GCNT4 GFOD2 GGT5 GLYAT GMEB2
GNE GOLGA2P5 GPATCH4 GPX5 GUCY1A2 H4C13 HAS1 HEMK2 HR HSPA14 HSPE1 HUNK HUS1 IGFBP6 IKZF1 IL18BP IMPG1 INHA INSIG1 INVS IQCH KAZN KDM4C KDM8 KIAA0586
KIZ KLHL26 KLHL36 KRI1 LAMA2 LCOR LILRB2 LINC00115 LPAL2 MACF1 MAGEA11 MAGI2 MAGIX MAL MAP2K5 MAT1A MBIP MECOM MED14 MGC4859 MIS12 MLF1 MLLT10 MMACHC MOS
MRPL18 MRPL58 MSL3 MTSS2 MYF5 N4BP3 NDUFA13 NDUFA5 NDUFAF4 NDUFB3 NEDD8 NHLRC2 NKX3-1 NOP14 NPAP1 NPHP4 NPHS1 NPM1 NSUN7 NUDT3 NUP107 OAZ1 OBP2A OGA ORC5
OSGEP P2RY13 PACRG PARG PCNA PDE10A PDK2 PDS5A PHF24 PHIP PHTF2 PITPNB PKN2 PLCH2 PLEKHH3 PNPLA4 POU1F1 PPIAL4A PPIL2 PPP2R1B PREX2 PRKG2 PRMT3 PTH2R PUF60
PUS1 PUS7L QRSL1 RAB2A RAB4B RABL6 RAD9A RBBP7 RFC1 RIOK2 RMI1 RNF17 RNF32 RORB RPA1 RPF1 RPL13 RPL17 RPL18 RPL5 RPS6 RPS6KB2 RRP9 RYR2 SARDH
SASH1 SERPINA4 SFI1 SIGLEC5 SIRT5 SLC10A1 SLC25A28 SLC27A5 SLC2A11 SLC2A4 SLC4A5 SMARCE1 SMCHD1 SNAPC3 SNIP1 SNORA21 SNRPF SNX15 SNX3 SOCS1 SOX5 SP3P SPAG6 SPEF1 STAB2
STAR STARD8 STAT6 SYNCRIP TAF5 TAF7L TAS2R1 TBC1D15 TBX6 TBXAS1 TDRD1 THAP11 TIMM8A TLR8 TM2D1 TM4SF4 TMA16 TMED10 TMEM242 TMOD2 TNFSF15 TNS3 TRAV8-3 TSGA10 TSHR
TSNAX UBE2K UBE2L3 UBTF UNC119B USP33 UTP11 UTP14C VHL WDR76 WDR77 WRAP73 YRDC ZBED2 ZBTB5 ZBTB7C ZC3H7A ZMAT5 ZMYND10 ZNF10 ZNF214 ZNF355P ZNF552 ZNF654 ZNF839

Down-regulated or lower (300):
H1-3, PRDM16, GRIA4, HNRNPUL2, CHRNB3, PAH, FAM174C, BRD7P3, TUBGCP3, TAOK3, IGH, RPP25, TEX28, TADA3, CYP4F11, KCNA4, CDX4, ECHDC2, PCDHGB6, TMEM115, SMAD6, ATP8B3, ENTPD2, NAG18, AIFM1,
CLEC1A, ECSIT, ITSN2, MORC1, LENEP, SUCLG1, EFNB1, DCC, HEXB, PRAMEF12, FBXL8, CEBPZ, GLE1, KLHL35, KLF7, PRKACG, SLC12A4, RABIF, OR12D2, LOC400084, NCR1, FBP2, RAB3GAP2, NELL1, CSF1,
BMP6, ZNF480, KCNH6, SYT12, FYCO1, ADRA1A, ACRV1, SSUH2, TLX2, CATR1, DIAPH2-AS1, CLIC1, LAMP2, TCF7, MRPL41, SLCO2A1, MYO7B, MAGEB3, HTR1D, CHRM2, YY1AP1, NSL1, FZD5, TBX21, DCAF7,
PCDH11X, HYAL4, CARM1, ZNF235, NPDC1, NLRP1, LIN28A, POLR2K, NAT8B, INTS13, MAT2A, LLPH, TRPC7, CDK5RAP1, LINC02249, SIX5, RBMY2FP, GTPBP10, GJD2, DENND5B, KIAA0408, RBL1, MACO1, CEACAM3, UBXN1,
PCBP1, MTMR7, OR5I1, RTF2, BTG4, PCDHA5, TMEM143, H4C6, OR7C1, CABYR, DRC4, MAP6D1, OPN3, BMP8A, PTPRJ, POLR1F, NABP2, STUB1, TREML2, TLE6, HNF4A, GFRA4, IRGC, CDYL, TLK2,
ZNF174, ILK, TRIM9, DEGS1, TUFT1, HNF1A, MSI1, RPS3A, PRPH2, ZNF423, ZNF3, DRD2, IQCE, CBLN1, ZFR2, RAD51, CNBP, ESR2, ZNF215, PLAC4, PCYT1B, GPR31, NYX, ZNF280B, PPEF2,
KCNC3, PVT1, CABIN1, PAPOLB, NDUFS7, KANK1, PPP6R1, CRH, PFKFB2, GDNF, PIN1P1, NPVF, RGSL1, EEA1, TTLL3, GABRR1, GNL3LP1, IFNA6, RPS6KC1, MYCN, TEX13B, MAGEB4, KCNJ14, FKBP15, HEATR6,
DPP8, PLA2G2F, OSTM1, NEDD4, GRM2, DNPEP, NHERF4, ARR3, DVL2, TTTY2, RAB5B, OR2B2, ZFAND3, ESF1, KRT76, ZNF492, GRIN2B, CLTB, CLTA, NPIPB3, ZNF442, CPS1-IT1, KLHL23, MAPK11, HCN4,
MUL1, ECEL1, RBM12, LGALS14, LOC100129648, GNGT1, OR2F2, TGM2, LOC100130331, CFAP74, NEFH, H3-4, RAB11FIP3, CTSA, XCR1, KIR3DX1, LOC282997, FAM135A, SCRN3, CFAP68, GABARAP, MBD3, ZNF675, SRC, RNFT1,
CTAGE1, LOC100287483, TRAPPC12, C2orf68, NOX3, AGRP, KRT8, ZNF460, GPR45, ZPR1P1, HNRNPA3P1, RNPEPL1, NUDCD3, IL17A, MYO15A, MTRF1L, ADAM20, S100G, TPP2, ACKR4, ZNF484, CANT1, PDK3, TRADD, RAP2A,
IARS2, NSD2, RARS2, MAP7D3, MIF, LOC100130741, ZNF276, MMP24, CTDSP1, SOX12, TBC1D10B, B4GALT7, ZBP1, ADAM3A, FADS3, OR7A10, SEMA4G, HADHA, GTF3C2, INKA2, CLCN1, CASR, RBBP9, ADGRF1, ADAM22,
PYGO1, GCM2, TAS2R14, SPO11, FRK, TSPOAP1, TFDP3, SLC15A1, STMN3, SNAPC4, SMPD3, TTTY14, SAMD4A, ACVR2A, RBMXL2, NPHS2, CRBN, IL4, PPY2P, BCAP29, CADM4, RIPPLY3, CHRNA3, KIFC3, PLEKHM2

Gene list: GPR34 knockdown 96h MCF7
